Gene list: Fluphenazine-22 mg/kg in Corn Oil-Rat-Liver-1d
Species: Rattus norvegicus
Database: Enrichr library DrugMatrix
Set type: genes differentially expressed in rat or human cells and tissues after a compound
Resource: https://ntp.niehs.nih.gov/drugmatrix/

Up-regulated or higher (330):
Fcna, Cox19, Acat1, Grpel1, Prodh2, Mat1a, Dusp11, Serping1, Pah, Lias, Hikeshi, Apoc1, Pbld1, Mrnip, Mbl1, Manf, Sar1b, Ttc1, Fahd2a, Usp3, Azgp1, Churc1, Kynu, Psmb3, Rps6,
Slc7a7, Osgin1, Gnpnat1, Mrpl18, Zfp36l1, Nit2, Acbd6, Msrb1, St3gal6, Timm13, Echdc2, Sod1, Atp6v1h, Spcs3, Papolb, Acta2, Cstb, Nit1, Adamtsl4, Inmt, Tprg1l, Sec11a, Eif5, Rps19, Abca8a,
Psmb7, Eef1b2, Adhfe1, Sult1a1, Use1, Tmem126a, Haao, Ube2r2, Rps8, Mocs1, Cyp3a23-3a1, Cyp2c6, Rsl1d1, Isoc2b, Nudt7, Hspa8, Cox14, Clu, Afg3l2, Ctsl, Igfbp2, Cd14, Ppif, Coa5, Cox7b,
Eif4e, Ddx1, Lyve1, Nme3, Reln, Hspe1, Prdx4, Jagn1, Apoa1, Rraga, Ftcd, Khk, Spp2, Insig2, Eif2s1, Dexi, Cdo1, Fkbp11, Cyp2a2, Slc10a1, Psmd13, Optn, Washc3, Bkgd, Bsg,
Ubqln1, Npm1, Ccs, Cdv3l1, Ndufb11, Scp2, Ndufv2, Slc25a33, Cisd1, Grhpr, Col18a1, Sult1e1, Cept1, Lrp1, Ostf1, Mrpl42, Vps29, Acadl, Fmo3, Gnmt, Sephs2, G6pc1, Psmd6, Prkd3, Cyb5a,
Scarb1, Vdac3, Nupr1, Clpp, Comt, Ltap1, Ubl4a, Cfi, Eif3h, Uso1, Mrps35, Selenow, Cela1, Slc27a2, Klkb1, Ndufb8, Txnip, Gnb1, Ces1e, Apoa2, Psma6, Sparc, Fetub, Tmt1a, Pold4,
Itih3, Uox, Atp5f1c, Timm23, Cyp2j3, Xirp1, Glyatl2, Lcat, Cyp2e1, Creld2, Ppp1r3c, Mpnd, Bckdhb, Dpyd, Cpt1a, Lmbrd1, RGD1309362, C5h1orf50, Ppie, Tcp1, Mst1, Samm50, Fcgrt, Hadh, Mcee,
Eif2s2, Lamtor2, C5h1orf210, Rpl32, Rps20, Rnf10, Orm1, C18h18orf32, Ipo7, Lsr, Stard10, Wfdc2, Psmc1, Gadd45gip1, Ciao2a, C1h11orf58, Ndufb7, Psmd12, Degs1, Etf1, G0s2, Hspb3, Timm8a1, Sult1b1, Fmc1,
Nsun2, Pgrmc1, Polr2i, Lamtor1, Cpn1, Nipsnap1, Fmo1, Ciapin1, Ethe1, Cyp1a2, Rab29, Erlin1, Ugdh, Mtarc2, Hspb8, Serpina10, Sccpdh, Apoe, C8b, Tmem176a, Sigmar1, Nedd8, F10, Abhd14b, Serpina3n,
Nedd4, Ak2, Itpa, Psmd3, Dcxr, Cyp17a1, Akr1c14, Prodh1, Ndufa5, Tmem14c, Uqcc2, Nrbp2, As3mt, Macrod1, Hprt1, Hrg, Rad23b, Psmc4, Sdf2l1, Atp5pb, Naxe, Vnn1, Fabp7, Adi1, Dram2,
F5, Nsa2, Pnp, Gspt1, Psma5, Pfkfb1, Serpind1, Polg2, LOC498277, Retsat, Cox7a2l, Ypel3, LOC679725, Myd88, Pxmp2, Rps11, Ndufa3, Rbm25l1, Fh, Akr1d1, Ppa1, Mgmt, Acsl4, Clk3, Hacl1,
Cmbl, Cd302, Lrp11, Bzw1, Ptgis, Sdf4, Bud31, Cuta, Swi5, Lrpprc, Cpb2, Rpl10a, Ilk, Ppcs, Hnrnpk, Psmb2, Dnase1l3, Gchfr, Hp, Pdia3, Tarbp2, Psmd4, Bnip3l, Eif3g, Hddc3,
Pck1, Gsta3, Adh1c, Rcl1, Rpl23, Bola1, Mtch2, Acadvl, Kmo, Ehhadh, Trir, Vps25, Decr1, Iah1, Fbxw5, Acaa2, Urah, Slc66a2, Dhrs1, Trap1, Stap2, Mcrip2, Ang, Apoa5, Ccdc47,
Yrdc, Cxcl1, Psma2, Tfrc, Rps10

Down-regulated or lower (270):
Aadat, Abcb11, Abcc2, Abi1, Acaa1b, Acly, Acox2, Acp2, Acsl1, Acsl3, Acss2, Adipor2, Adora3, Akap4, Akr7a3, Alb, Aldh3a2, Amfr, Ankrd13c, Aox1, Arhgef19, Asgr1, Asic3, Atp5f1a, Atp5mc1,
Atp5mc2, Atp6ap2, Avpr1a, Baat, Banf1, Bri3, C1qb, C3, C4bpa, C4bpb, C5l1, Ca3, Canx, Capn15, Cavin3, Ccl6, Cd74, Cdc50a, CES5, Cfl1, Chst10, Cib2, Clec4f, Cmpk1, Col4a1,
Cops9, Copz1, Cox5a, Cp, Crot, Csad, Csrp1, Ctdsp1, Cth, Ctsc, Cxcl12, Cxxc5, Cyp2c11, Cyp3a18, Cyp4f6, Cyp51, Cyp7a1, Ddc, Ddx6, Depp1, Dhtkd1, Dnajc3, Dus1l, Dusp2, Dynlt3,
Ebp, Ebpl, Egfr, Ei24, Ephx1, Faap24, Fabp1, Fads1, Fasn, Fgb, Fkbp1a, Fth1, Fyttd1, Galnt11, Gars1, Gbe1, Gckr, Gclm, Gda, Gfm1, Ghdc, Gjb1, Gk, Glod5, Gsta2,
Gstm1, Gstt3, Hacd2, Hal, Hao2, Herpud1, Hhex, Hibadh, Hmga2, Hmgcr, Hmgcs1, Hnrnpm, Hsd17b2, Hsd17b6, HSD3B, Hspa5, Htra1, Ibsp, Icam1, Id2, Inhbe, Isca2, Itih4, Katnbl1, Kcna2,
Klf9, Lage3, Ldha, Ldhal1, Lman1, LOC100910973, LOC120101643, LOC302085, Lrp6, Lypla1, Maob, Map2k5, Mdh2, Me1, Mgat3, Mgat4b, Mgst1, Mif, Mrps5, Mrps7, Msmo1, Mvd, Mxd4, Napa, Ndfip1,
Nfe2l2, Nipsnap3a, Nlgn2, Nme2, Notch2, Nptxr, Nqo1, Nr1h4, Nrep, Nsdhl, Nt5e, Pabir1, Pacc1, Pccb, Pcmtd2, Pdia5, Pecr, Perp, Pgam1, Pgap6, Pgk1, Pgrmc2, Phb2, Pigr, Pklr,
Plaat3, Plg, Plin3, Plpp3, Pmvk, Popdc2, Prdx1, Psmb10, Psmb4, Psmb9, Psmd2, Psme2, Pts, Pyroxd2, Rarres2, Rbis, Rcbtb2, Rdh11, Rdh16, RGD1565157, Rida, Rnase4, Rnls, Rpl10, Rpl12,
Rpl29, Rpl39, Rpl6, Rps15, Rpsa, Rrp7a, RT1-Da, Sars1, Sdcbp, Sdhb, Selenof, Selenop, Serp1, Serpina3c, Serpini2, Sert1, Shmt2, Slc22a18, Slc25a30, Slc38a2, Slc38a3, Slc46a1, Slco2b1, Slpi, Smad5,
Smim14, Smpd1, Snw1, Snx3, Sqor, Srd5a1, Ssr2, Stac3, Stat3, Stt3b, SULT1C1, Sult2a1, Taldo1, Tars1, Tmed10, Tmed2, Tmed7, Tmem254, Tmem97, Tmub1, Tnfrsf9, Tob2, Tpt1, Tram1, Tsen34,
Tsku, Tspan12, Tuba1b, Tubb4b, Tubb5, Txn1, Tyrobp, Ube2l6, Ube2v2, Ugp2, Upb1, Uqcrc2, Vkorc1, Vps51, Vtn, Wdr83os, Wsb2, Ybx1, Zfand6, Znrf1
